ENG
Homo sapiens, Harmonizome dataset CM4AI KOLF21J CRISPRi Gene Perturbation Atlas

endoglin. This gene encodes a homodimeric transmembrane protein which is a major glycoprotein of the vascular endothelium. This protein is a component of the transforming growth factor beta receptor complex and it binds to the beta1 and beta3 peptides with high affinity. Mutations in this gene cause hereditary hemorrhagic telangiectasia, also known as Osler-Rendu-Weber syndrome 1, an autosomal dominant multisystemic vascular dysplasia. This gene may also be involved in preeclampsia and several types of cancer. Alternatively spliced transcript variants encoding different isoforms have been found for this gene. [provided by RefSeq, May 2013] (NCBI Entrez Gene Database, 2022)

Set type: gene perturbation
Association: gene-gene perturbation associations by differential expression of gene A following perturbation of gene B
Measurement: gene expression by RNA-seq

Increased expression (230):
KLHL33, SLC46A3, EGFL6, TRIM15, PDIA2, MGAM2, CELA3A, TNNI2, HES3, SGPP2, CXorf65, SERPINA12, SCG2, CEMP1, PCDHA3, ATP13A4, ZNF99, HNF4A, NTRK1, PIGZ, CFHR3, UPK3A, ENPP6, LRRD1, CCDC68,
ELSPBP1, MAGED4, CX3CR1, C8orf74, OC90, NUDT18, OR5V1, MISP, C1R, TAS2R13, MPO, TTLL8, KHDC3L, SLC28A2, KCNJ4, LRG1, TUBB1, TAL1, TCAF2, PTGER2, TDRD6, TDRD9, GMFG, LCN15, SPHK1,
CIMIP2C, HAO2, PLG, GBP3, KY, MGAM, ADGRG7, ACER1, RSPH4A, COL3A1, TMPRSS6, SPATS1, GGTA1, TTLL13, IHO1, DNAAF6, H2AC1, DIPK1C, CPLANE2, RTL5, JAML, ANKRD40CL, TBXT, GK3, PROX2,
SMPX, PRRT4, SLC9A2, SLC45A2, LRTM3, TPTE, NHLRC1, CENPB, LRIT3, MSX1, LIX1, OR2L5, NPFF, S100G, ADRB1, NHLH1, ATP4B, CNTN5, HNF1B, GDF7, PABPC1L2B, FAM131C, CAPN8, ZNF865, PTPRH,
PSORS1C1, TCEA3, NXNL1, ZNF541, LYG2, HHATL, CRYBB3, CYP2A6, WDR46, CALHM3, CNTF, SOWAHA, ITGBL1, NUTM2B, PRRX1, LIMS3, ECM1, PAG1, KRT17, TBPL2, GBA3, HS3ST6, HUS1B, PSKH2, NT5DC4,
SCNN1B, MORN5, TMPPE, SLC25A34, POU4F1, ELP4, DRC7, MB, FGR, PTPN22, HLA-DQA1, PCDHGA2, IL1B, PPP1R14D, THBD, ANKS4B, EGR2, ZFP92, TEX12, SVOP, SIDT1, SNTN, EPHB3, BIN2, PCDHGA11,
CD22, SLX1A, NELL1, TGM5, ICAM4, PASD1, NLRP6, OR5A1, C2orf78, PDGFB, GALNT5, RASGRF1, FCRL6, MLC1, THSD1, CD8B, CHRM4, POTEA, OR2B11, PROZ, SERPINF2, LMNA, ADH4, CFAP52, TCL1B,
LRRC37A, BZW2, PTTG1, MNAT1, CCDC47, TMEM223, NEURL1, ZBTB33, MIEN1, SCAND3, HRAS, DMAC2, YWHAB, PRMT1, ZC3HC1, H2AC25, GFRA3, USP51, MAMDC4, SAPCD1, C15orf62, PLA2G2C, THOP1, RPP25, TMEFF2,
ZNF774, DYRK4, TSPAN19, TSR2, YARS1, CYP11A1, SMC1A, CNKSR2, BAG4, ST14, NADK2, BAG6, ZFP41, RHBDL1, PARP4, SYTL2, APBB2, CEBPD, RCN3, UBAP1, SEPTIN3, SARS2, PYGL, CHAF1B, EEF1G,
HECTD2, CLK1, CTU1, MMP2, PRMT2IP

Decreased expression (118):
C8orf48, C16orf54, KIF19, POU5F2, SLC51A, SP100, LPAR5, COL6A6, HSPB2, SULT2B1, FNDC8, NPR2, SLC22A7, RSPH1, GPR162, KCNJ8, C19orf73, UGT1A8, EHBP1L1, MROH6, SIX1, SUSD6, LTBP2, TSHZ1, GHRHR,
HTR1E, RBM44, SLC6A20, RASA4, MSR1, GREP1, S100Z, CRYBA4, LRRC26, FMO3, ZSCAN1, OLFML1, PCDHA9, TRIM26, IDS, PLPPR2, ANKRD65, PROKR2, ANKAR, SLC16A14, MMP23B, AEBP2, ZCCHC10, BACH1, ACSF3,
AFMID, RLF, DCAF10, XPC, SIX4, PNPT1, PCED1A, ARID2, PHF8, CDK8, TIFA, KIAA1586, ARFGEF3, PPM1H, JUP, ARHGAP26, SPATA24, RSPRY1, FXYD1, TMEM233, SAMD10, GRM2, ZMYND11, ATP6V0A4, REC114,
MYG1, ADIRF, FOXN2, DLG1, NADSYN1, IL17RC, SP140, PLK5, ZNF703, ARSD, C6orf118, CHRNA9, ZDHHC11, CCDC78, CILP2, LAG3, MCRIP2, DEF8, DCPH1, ARHGEF1, THSD7B, GLB1L3, CDKN1A, NXT2, CCZ1B,
C17orf67, ORC2, MTRF1, DDIT4, TRPS1, FAAP24, HESX1, RBFOX3, SETD1B, CHN1, GPR18, OSBPL7, AGO4, SPICP3, PSMC5, GSKIP, CLSTN1, GNPTG
